Cumulus Final Maturation Ovulation GSE50174 1
Homo sapiens, Enrichr library RNAseq Automatic GEO Signatures Human

Study: GSE50174
Set type: genes differentially expressed between conditions of a GEO RNA-seq study

Up-regulated or higher (250):
ABLIM1, AC009133.23, AC009237.5, ADAMTS15, ADAMTS16, ADCY5, ADRA2C, ALDH18A1, AMH, ARHGAP11A, ARHGEF6, ASS1, ASTN2, ATP1B1, ATP5IF1, AURKB, BGN, BIRC5, CACHD1, CACNB2, CAP2, CASQ2, CASR, CATSPER4, CCNB1,
CCNB2, CD47, CDC45, CDCA5, CDH1, CDH3, CDK1, CDK2, CEACAM21, CENPK, CENPM, CENPU, CH17-13I23.1, CHAF1B, CHST1, CKAP2, CKS2, CMTM6, CNNM3, COL4A4, CRHBP, CSPG4, CSPG5, CTSV, DAG1,
DDAH1, DDIAS, DEPDC1, DEPDC1B, DERL3, DNM1P31, DRD5, DRD5P1, DRD5P2, DSE, DSP, DTL, DUSP26, E2F1, ECT2, ENC1, EPHX1, ERCC6L, ERG, ESR1, ESR2, EXO1, EXOC3L1, EYA2, EZH2,
FABP3, FAM107A, FAM78A, FANCI, FHL2, FOXM1, FSCN1, FSHR, GABRA3, GALNT18, GDF3, GINS4, GLB1L2, GMPR, GPX3, GREM1, GRXCR1, GUCY1A2, GXYLT1P3, HACD2, HAPLN1, HELLS, HES1, HEY2, HMGB2,
HOXD10, HOXD11, IFI44L, IGSF9, IL11RA, INHBB, IQCB2P, ITGB3, ITGB5, ITPKB, KCNH3, KCNMB2, KCNQ1, KCTD6, KIAA1210, KIF14, KIF22, KIF2C, KIF4A, KIFC1, KNTC1, LAMC3, LIG1, LINGO1, LPL,
LRRC17, MACROH2A2, MAD2L1, MAOB, MCM10, MCM4, MCM7, MDN1, MFAP2, MMP11, MOBP, MYBL2, MYBPC3, MYL7, MYO5B, NASP, NAV1, NCAPG, NCAPG2, NCAPH, NDC1, NEMP1, NES, NOSTRIN, NUP210,
NUSAP1, OCA2, OLFM1, OPALIN, OR51E1, PAG1, PAK3, PALM2AKAP2, PARM1, PBK, PCED1B, PCLAF, PDGFC, PDZRN4, PGM5, PHEX, PIR, PKMYT1, PLAT, PLCXD1, PLEKHB1, PLEKHG7, PMEL, POLQ, PPFIBP1,
PPT2, PRC1, PRMT2IP, PTGIS, PTPRT, RAD51AP1, RAD54L, RECQL4, RFTN2, RNASE1, RNASEH2A, RP1-152L7.5, RP11-1081M5.3, RP11-231P20.2, RP11-307P22.1, RP11-603J24.9, RRM2, RUFY4, S1PR3, SCUBE1, SERPINA12, SIGLEC11, SKA3, SLC16A1, SLC1A4,
SLC37A4, SLC44A4, SLC44A5, SLCO3A1, SORCS2, SORL1, SPC25, SPDL1, SPRR2F, ST8SIA6, SYNDIG1, SYNE2, SYNPO2, TAFA3, TAFA5, TCEA3, TCF19, THSD7B, TINAGL1, TK1, TLL2, TMCC2, TMEM132A, TMPO, TNNI3,
TNNT1, TNNT3, TNXA, TNXB, TOP2A, TPD52L1, TRIM51JP, TRIP13, TSPAN6, TSPAN7, TTYH1, TYMS, UBE2C, UBE2T, UBXN8, UNC5A, UNC93B6, VIT, VN1R6P, VPS13A, VRK1, WFDC6, ZNF576, ZNF729, ZWINT

Down-regulated or lower (250):
ABCA1, ABCA6, ABHD11, AC010547.9, AC010980.2, AC068533.7, AC241377.1, ACTN2, AD000671.6, ADAMTSL4, ADGRD1, ADGRE5, ADPRHL1, AIF1, AK1, AMOTL1, ANGPT2, ANTXR2, AOC2, AOC3, APBA1, APOC1, APOC1P1, ARAP2, ARHGAP17,
ARHGAP6, ARL2-SNX15, ATP2B4, ATP6V1D, BEST1, BOK, C1QB, C1QC, C1QTNF1, C3orf36, CACNA1C, CALM1, CD24, CD53, CD68, CD86, CDC14B, CDH20, CDK15, CDK16, CEP15, CFH, CH17-472G23.1, CH17-472G23.4, CHRM3,
CHST15, CITED4, CLDN11, CLDN3, CMAS, CMB9-22P13.1, CNRIP1, COBLL1, COPS7A, CPNE7, CRYBG1, CTD-2545G14.7, CTRB2, CYP3A7, DCAF8L1, DCAF8L2, DCN, DEPP1, DHCR24, DNM3, DPP4, DUOX2, EEIG2, EFEMP1, EMP2,
EPS8L3, EPYC, EVI5, FBXO32, FGFR3, FKBP11, FKBP5, FRMD6, FUT4, GABBR2, GCKR, GFOD1, GIPC3, GLDN, GLI2, GNLY, GSTM3, GTF3C6, GYG1, H2BC21, H2BC4, HLF, HPCAL4, HPS1, HSD11B1,
HSPB1, HSPB3, IFI16, IL18R1, IL1R1, IL1R2, IL1RN, IL36R, IRF6, IRS2, ITIH5, KCNK12, KCNT1, KIF13B, KLHL4, KRABD1, KRTAP13-2, LAMA2, LAPTM5, LCN9, LIPM, LMCD1, LOXL4, LRTM3, LUM,
LYPD1, MAP2, MAPK11, MAPK14, MFSD6, MGST1, MICA, MICAL1, MMD, MPP1, MS4A4A, MUC22, MVP, MYCL, NACC2, NECAB2, NFATC4, NIBAN2, NLRC5, NNMT, NR2F2, NREP, NUDT16, OXTR, PCDH19,
PDE4DIP, PEMT, PIGZ, PIK3R5, PKIG, PLCB1, PLEK, PLEK2, PLEKHN1, PLIN2, POPDC3, PORCN, PPM1H, PPP1R1B, PPP3CA, PRCD, PRDM15, PRDX6, PRH1-PRR4, PRKCA, PRKCH, PRKX, PTCH1, PTGDS, PTPN1,
PTPRK, PXYLP1, PYGB, RAB11FIP3, RAC2, RAD51C, RAMP1, RAPGEF4, RASD1, RCAN1, RGL1, RGS11, RIPK4, RNF14, RP11-146B14.1, RP11-211G3.2, RP11-385D13.1, RRAS, RTN4RL1, S100A11, S100A4, S100A6, S100A9, SAMHD1, SCD5,
SCN3A, SEC14L2, SELENOM, SEMA3C, SEMA5B, SEPTIN6, SERPING1, SFRP5, SH3BGRL3, SLC22A31, SLC26A10P, SLC28A3, SLC6A6, SLC7A4, SLC8A2, SLCO2A1, SMIM14, SMIM29, SORD, SPHK1, SPRY1, SRGN, SSBP2, SSX2IP, ST6GALNAC6,
STRIP2, SUN2, SYN1, SYTL3, TBL1X, TDRD9, TECRL, TFEC, TFPI, TGM4, TMEM164, TMEM37, TNC, TNFSF11, TNIK, TRIM2, TYROBP, UGP2, VSIG4, VTN, WNT3A, WNT5A, XK, ZC2HC1C, ZNF792
